# MCF7 FLUOROURACIL 1ΜM 24H

Organism: Homo sapiens
Source: Enrichr library Sciplex Drug Perturbation Signatures 2025
Set type: genes differentially expressed after treatment with a drug or compound
Resource: https://jaspar.elixir.no/

Up-regulated or higher (497):
KMT5A PREX1 JARID2 PPIL4 FOXK2 FDFT1 PRR11 PRRC2C POLA2 RESF1 PTPRG SFXN5 ADGRG6 SREK1 HSPB1 VAV2 SEC62 SAE1 UBL3 ATP6V1G1 TJP1 PTMA OSBPL2 GOLGB1 DUSP4
BRAF ACLY SLC7A6 GIPC1 STXBP5 SPATS2 STK26 CEP192 TEX14 SLC39A6 TRIM56 DST NAA50 XRCC5 CWC22 TYK2 ABL1 CARMIL1 THSD4 DNAJC2 WWP1 TBC1D12 COX4I1 PPM1E TOP2A
DDX24 SLC6A14 PTPN12 RXRA MYL12B OLA1 SLC38A9 PAPOLA PBRM1 ATXN7 KRIT1 HIPK1 CLNS1A ARHGAP5 PTPN11 KMT2E DCPH1 CCND1 QSER1 ASF1B UBR4 H3-3B CLU FLNB TAGLN2
PPP1R12A GOLIM4 OPA3 NFAT5 RAB33B BAZ2B STK39 ZBTB7A SLC25A5 TBC1D22A TESK2 CENPP TRIM33 B4GALT1 GET3 DHX9 TXNIP MBD5 MYO6 PTK2 GPHN BAG1 CCDC142 HNRNPU IFI6
KRT80 AKAP13 ELOF1 MALRD1 ZNF75A USP7 AP2A2 RDH11 PHGDH IGF1R RMND1 ATP1A4 TSG101 RSF1 PIEZO1 CTNNA3 SUMO2 NCAPG2 KALRN AP2M1 LYPD6 BAZ1B SOS1 CPA6 B3GALNT2
ZZZ3 HCFC1 TET2 DNMT1 SKA2 SPIDR RHOA CNKSR3 CDK8 SMC3 ESR1 PTPN21 KIF21A DCP2 FBXW11 CLDN4 POLK KIDINS220 ERH KANSL1L PRXL2A SFXN2 MYB KTN1 DNAJB6
SHTN1 SLC38A1 MGLL FKBP4 SCD CDC73 TRAFD1 PUM2 LARP4 ZBTB2 PGAP6 SELENOS MPP7 GNAS ADAR COMMD10 BPTF SENP5 GOLGA2 CDH18 POU2F1 TPD52L1 INO80D ZNF217 LSG1
SETD2 COG4 VKORC1L1 HNRNPR ZCCHC7 ICA1 PTGES3 ATRX SPTSSB RIGI ZNF148 PHLPP2 NF1 NR2C1 BRWD3 SGO2 IQGAP1 NCAPG PRPF40A SHMT1 TBL1XR1 IDH3G PLXND1 CDK13 HSP90AA1
KDELR2 ELP4 KIF13A CACNG4 ERBB4 PMEPA1 TJP3 BOD1L1 KARS1 PIF1 KIF2A UBE2M MAVS KIF5B NBEA APOD PDAP1 CTNND2 MAGI3 BAZ1A ADNP PPM1D ZFR NRIP1 METAP2
TOP6BL INPP4B PSMD2 STAT3 PTEN KRT8 SRPK1 MED13L AUP1 SBF2 CCSER1 SETX PDE8A CHFR ERG28 PPHLN1 PWWP2A TRIM37 KIAA1191 RRBP1 REST NKTR CLASRP TTC39A FOXA1
ARHGEF28 EIF3E IER3 SLC38A2 HECTD1 SYNE2 SLC6A4 CRK SSH2 PDSS2 DDX23 EPHA6 ANXA7 CLIP1 LIMS1 PIK3CB MED12 PCNX1 ARHGAP24 NARS2 CCDC170 ACSL3 MACROD2 KLHL24 ACIN1
PPIP5K2 TTC6 ETFA BRD3 NACC1 TAF3 TTC17 COMT ROBO1 GPRC5A PHACTR2 BAMBI SRGAP1 PPIA PI4KA TBX2 MED13 MEGF9 PEDS1 TAOK1 NRG3 RALGAPA1 DTYMK LGALS12 AP4E1
RHPN2 DNAJC15 TBC1D9 FGD4 MCM10 SNRPD2 SLC25A16 ATP8B1 RABEP1 HELZ2 NFATC2IP PEBP1 PUF60 GATA3 KLF6 PTBP1 AP1G1 KLHDC10 NUCKS1 CGGBP1 RDX ANKRD11 KRT18 CEPT1 CREBBP
DUSP5 CENPF TUBB4B NFIB BMP7 ZNF367 ITPR2 TACC1 DMWD DHTKD1 ITPRID2 ABHD12 DEK ACAP2 USP15 TAC4 SULT2B1 UBXN7 JKAMP DNMT3A NDUFB9 LRRC58 DPY19L1 DENND1A SLC4A10
KIF3A SETDB1 CCDC6 TRIM24 KNL1 KIF15 SLC25A24 IFI27 B3GALNT1 SEM1 SGMS1 MKI67 ACTN4 SCYL3 H2AZ1 DIAPH1 RBPMS YARS1 CDK14 BCAS3 AKAP9 EFR3B ZXDC SPRED2 CLIC4
KIF14 RNPS1 RAB11FIP1 CBX5 RARA RNFT1 CDCA4 ANXA6 SMARCC1 CELSR2 CSPP1 TOM1L2 PSMD7 BDP1 RABL6 KIF20B ATXN1 ZNF721 CSDE1 MYBL2 COL18A1 RBM25 NCAPH STK38 KLHL18
EIF2AK2 DOP1B SAMD12 ERCC6L2 TUBD1 EWSR1 XPNPEP3 NUSAP1 UGDH PRR14L CLTB LIMD1 AMZ1 NSMCE2 KLHL36 PDZRN3 USP32 MFSD1 DSPP SDC4 NSD3 IDI1 NRCAM STIL RPAP3
RASSF8 TUBB PTBP3 SAMD1 HNRNPAB DTNA NHSL1 RFC3 TAOK3 CCT7 PIGU HMGCR KLHL22 NDC80 TANC2 GREB1 KMT2A KPNB1 IGFBP5 TUBA1B SERINC1 HIP1 SMARCB1 KRT19 OAS3
PRDX2 EFL1 VMP1 ADAMTS19 BRIP1 AEBP2 EPC2 NINJ1 PRSS8 MPHOSPH9 LRCH1 AHCYL1 STIM2 FRMD5 BAZ2A TGOLN2 USP34 RAB14 FDPS IWS1 YWHAB RAD52 LGALS3 YAF2 ZNRF2
HERC1 EIF3A PDE7A MLPH SPSB1 PRKDC SRBD1 RNASE12 BCLAF1 SPATS2L PDS5B DAAM1 ST3GAL1 CCDC92 BICDL2 PRLR MSI2 EIF4G3 SNW1 RHOBTB3 DPEP2 EXOC3

Down-regulated or lower (499):
RPS19, BUD23, UBN2, HS3ST3A1, GABPB1, NUP160, ZNF33A, UBE2H, RPS8, ARL15, PUM1, ADGRV1, TRA2A, WWC1, AHNAK, ACSS3, JPT2, RNF41, EIF3I, GFRA1, PTBP2, ECE1, PLXNB2, DCDC2, NCOA2,
SMARCA4, PTMS, TIAM1, IGFBP4, GHITM, AK1, MIDEAS, POLR1A, RPS27, COPB2, TM9SF2, RPL35, RPS3, ESRP1, CYP20A1, SCCPDH, NCKAP5, GNPDA1, CANX, GNA14, MROH1, MMS22L, JUP, RNF115, FZR1,
GAPDH, RBM4, GSPT1, NOVA1, TM9SF3, MGP, SEPTIN9, DEGS2, RPS2, RPS5, PAWR, ERGIC1, TMTC2, CAPNS1, RPL36A, RFC2, TMSB10, WDR45, CD81, MAST4, NEBL, REEP5, PPP2R5C, PFKP, UBE2E1,
SERINC3, NAV2, SYTL2, NXN, HS6ST3, KCNJ3, GDI2, SUCLG2, EVL, RPS15, HMCN1, CHD1, TLK2, RACK1, RBL1, TOMM20, DHX57, MYADM, HACD2, BCAS1, VCL, STIM1, UBAP2, DSTN, KIF1B,
RPS27A, RPL30, SIL1, UBA1, RPS18, DSCAM, SEMA3C, SMIM44, MOB1B, RPL23A, TBC1D14, NPAS3, POM121C, RUFY2, PDCD6IP, VPS8, CALR, DEPTOR, PHYKPL, RPL37A, EPS15L1, RAB22A, CDK6, PTPN1, CUX1,
SEC24A, SEC11A, IRS1, ANKIB1, FRYL, CST3, NCAM2, RNF216, KCNK6, TBC1D16, TPBG, ANK3, ATP9A, SPTLC2, CADPS2, COX6C, GABPB2, HIPK2, NOS1AP, ZSWIM6, RPL19, RPLP0, RPL29, MPP2, APP,
RPN2, SLC12A9, SLC4A7, PTPN14, APRT, SULF2, PPP4R3B, COPE, EHBP1, CA12, WWOX, ADPGK, WEE1, SCLT1, CNOT10, MAP3K20, RPS11, MYO1B, TPM4, N4BP1, RPL3, FGF13, SSBP3, CD63, SIPA1L3,
TRIM44, PBX3, RPL27, MTF2, RAB1A, FOXK1, PPP1R13B, ATXN7L1, RPS28, PRICKLE2, SUMF1, NRP1, YTHDC1, EXOC6, TSC22D1, SEPTIN6, TOP1, HECW2, COX8A, ZMYM2, UNK, UBE2D3, ABI2, LCOR, ABHD18,
TFF3, ENO1, NVL, NCOA3, UBE2E2, APBB2, FLOT1, RBM3, RPL35A, DCTN4, RPS23, SLC44A1, PABPC1, PATJ, PHIP, FTH1, IVD, CLDN3, WIPF1, AFG2A, PCMTD1, SMYD3, MAML3, L2HGDH, RPS21,
VPS13B, TXN2, PSMA7, PRKCSH, ST8SIA4, TYW1B, PPP2R5E, HIVEP3, RPL36, SHANK2, ITGB4, LYPD3, EPHA4, SLC43A2, RPS9, NBPF12, TBCD, TSPAN15, RPL8, TPI1, PPDPF, BRWD1, MARCHF6, RPLP1, SMURF1,
SNRNP70, IMMP2L, RPS16, LRP1B, RPL10A, KAZN, KPNA3, ACTN1, WASHC5, SEC61A1, ENOX2, CAMKMT, TATDN1, GOLGA4, RPL31, AKAP1, AGAP1, DOCK1, IRF3, RPL37, TRPS1, CAPRIN1, RPLP2, MARK4, UBE2K,
CLSTN2, CTSD, GPR153, PCED1B, INTS8, PLD3, OSBPL10, ATP6V0E1, NEDD4L, RANBP9, NUP107, STOX2, NQO1, SSBP2, AOPEP, DENND5B, METTL2B, NASP, NT5C3A, EIF2AK3, GOLPH3L, AKAP8L, PPFIA1, KIAA1671, TMEM164,
ANKS1B, ZFP36L1, RPL18, SYT1, HDAC1, LOC112694756, PKP4, ERBB3, RPS6, BRCC3, JPT1, RPL32, RC3H2, NSD1, RPS12, TM7SF2, HECTD4, RPL15, YWHAZ, CELSR1, LDLRAD4, VPS72, TMEM120B, SLC24A3, RPS4X,
CDC42SE2, ZNFX1, ANO10, NAP1L1, RCOR1, SIDT1, MRPL13, TPT1, NECAB1, RPL21, RPL28, S100A10, MAPK1, BRI3BP, NAALADL2, RPS10, CEBPZOS, ENSA, MECP2, ORC4, PIGT, BMPR2, SNX29, RBM47, ILF2,
TNPO3, TOMM70, ARTN, LNX2, MDM2, RPS14, EEF1A2, ZFHX3, MYL12A, BCL2, RNGTT, WWP2, PLXDC2, BTF3L4, TGFB2, CTBP2, GTF3C1, POLR2A, AGR2, PERP, CEP135, LY6E, ESYT1, FBXL17, PPP4R3A,
PFN1, ATP5MC1, RPL39, ABAT, STRBP, EXT1, SNED1, WDPCP, GALC, MTIF2, UBTF, HNRNPA2B1, ADCY1, ATF7IP, RPL38, ZFAND3, CERS4, SERGEF, ELOVL6, ELAPOR1, TAF2, CCT4, VGLL4, TNRC18, FXYD3,
PPA2, EEA1, PPIB, RABGAP1L, RPL6, DDX10, ARSG, COL4A5, HUWE1, RPL27A, MCU, PBX1, FBXL18, MED12L, PFKL, AMFR, ATXN3, RPS7, ZDHHC20, STIP1, BSG, KITLG, XBP1, FOCAD, KPNA4,
ARHGEF10L, TLE1, RPS29, RPL11, PSPC1, P4HB, NAPG, POLR2L, N4BP2L2, AHCY, KDM5B, XIAP, GALNT10, CHURC1, PTPRF, USP53, TSEN2, AMMECR1, ACTG1, AFF4, RPL13A, CHD7, PDXDC1, IQANK1, DMXL1,
NDUFAF6, RPS15A, PARD3, CSAD, ATL3, LARP4B, EPHB4, PACS1, CUTA, RAB10, FAM13B, VDAC2, SERPINA3, KHDC4, RPL12, CD151, PLCB1, UCP2, RPL4, JMJD1C, PTRH2, MAPK1IP1L, CADM1, CPNE3, CDKAL1,
FOXO1, PCLO, TASP1, YWHAE, FAM168A, SLC25A33, RPL7A, KRCC1, CHPT1, TFF1, LYPLA1, ABCB9, RPS17, CTPS2, SCFD1, G6PC3, RBM23, RPSA, MAL2, MTDH, MBOAT1, TM7SF3, AUTS2, RNF130
